# Cyclosporin A_NCI-H2030

Organism: Homo sapiens
Source: Harmonizome dataset Tahoe Therapeutics Tahoe 100M Perturbation Atlas
Set type: drug perturbation
Association: gene-drug perturbation associations by differential expression of gene following drug perturbation
Measurement: gene expression by RNA-seq

Cyclosporin A perturbation in NCI-H2030 cell line (Tahoe Therapeutics)

Increased expression (100):
EEF2 PABPC1 TPM3 HNRNPA1 MYH9 APP ZFAND3 WDR43 MACF1 P4HB ANKRD11 CRIM1 IGF2 COPA RPL3 HSP90B1 WAC RBM39 DYNC1H1 RPS4Y1 ERRFI1 UBR5 CALR ADAM17 HSPA8
NFAT5 PPP3CA CSNK1A1 TRIO NUP58 CNOT1 PDIA3 EGR1 PLOD2 FLNA PLEC BRD2 MCL1 PUM1 FLNB SAMD4A FMNL2 PPP1R15A UBASH3B PDIA6 HNRNPH1 APLP2 KTN1 BHLHE40 MSN
SF3B1 EEF1A1 UBAP2L PPP2R2A CCNL1 FUS BNIP3L ACTN1 AP2B1 SPTBN1 SFTPA2 HSPA9 USP36 LANCL1 ITGB1 HNRNPA2B1 PRRC2A EIF3E YBX3 PNN SRRM2 ERBIN CASC3 SUPT5H EIF4A1
NOLC1 TRA2B DNAJC5 PSMD14 EIF3H STAT3 EWSR1 NUMA1 PFDN2 TAF15 PTK2 HSP90AB1 UPP1 EIF4G1 HYOU1 KCMF1 SRSF5 PKM UAP1 SPAG5 MEF2D HNRNPM YBX1 PRRC2C RPS12

Decreased expression (100):
- GAPDH (glyceraldehyde-3-phosphate dehydrogenase)
- MT2A (metallothionein 2A)
- FTL (ferritin light chain)
- TMSB10 (thymosin beta 10)
- HSP90AA1 (heat shock protein 90 alpha family class A member 1)
- HSPA5 (heat shock protein family A (Hsp70) member 5)
- ROBO2 (roundabout guidance receptor 2)
- PDE4D (phosphodiesterase 4D)
- VIM (vimentin)
- TFPI2 (tissue factor pathway inhibitor 2)
- RPLP1 (ribosomal protein lateral stalk subunit P1)
- IER3 (immediate early response 3)
- GRAMD1B (GRAM domain containing 1B)
- S100A6 (S100 calcium binding protein A6)
- RPL19 (ribosomal protein L19)
- PM20D1 (peptidase M20 domain containing 1)
- FTH1 (ferritin heavy chain 1)
- TPT1 (tumor protein, translationally-controlled 1)
- COXFA4L3 (cytochrome c oxidase associated subunit FA4L3)
- THSD4 (thrombospondin type 1 domain containing 4)
- RPS21 (ribosomal protein S21)
- NQO1 (NAD(P)H quinone dehydrogenase 1)
- TXNRD1 (thioredoxin reductase 1)
- PITPNC1 (phosphatidylinositol transfer protein cytoplasmic 1)
- CXCL8 (C-X-C motif chemokine ligand 8)
- CYP1B1 (cytochrome P450 family 1 subfamily B member 1)
- RPS20 (ribosomal protein S20)
- CAVIN1 (caveolae associated protein 1)
- BICC1 (BicC family RNA binding protein 1)
- RPL35A (ribosomal protein L35a)
- MYL12B (myosin light chain 12B)
- EFNA5 (ephrin A5)
- HMGB1 (high mobility group box 1)
- RPS16 (ribosomal protein S16)
- RPS24 (ribosomal protein S24)
- NNMT (nicotinamide N-methyltransferase)
- BIRC3 (baculoviral IAP repeat containing 3)
- RPS19 (ribosomal protein S19)
- BASP1 (brain abundant membrane attached signal protein 1)
- GNAS (GNAS complex locus)
- AHNAK (AHNAK nucleoprotein)
- RPL4 (ribosomal protein L4)
- SEMA3A (semaphorin 3A)
- RPL34 (ribosomal protein L34)
- MAML3 (mastermind like transcriptional coactivator 3)
- HMGA1 (high mobility group AT-hook 1)
- ITFG1 (integrin alpha FG-GAP repeat containing 1)
- LGALS1 (galectin 1)
- NRG1 (neuregulin 1)
- RPS5 (ribosomal protein S5)
- PRDX1 (peroxiredoxin 1)
- RPS6 (ribosomal protein S6)
- S100A11 (S100 calcium binding protein A11)
- UBB (ubiquitin B)
- KYNU (kynureninase)
- TUBA1B (tubulin alpha 1b)
- GLIS3 (GLIS family zinc finger 3)
- RPS15 (ribosomal protein S15)
- RPS25 (ribosomal protein S25)
- OSMR (oncostatin M receptor)
- ZBTB20 (zinc finger and BTB domain containing 20)
- SRGN (serglycin)
- ATP5F1E (ATP synthase F1 subunit epsilon)
- RPL12 (ribosomal protein L12)
- IFITM3 (interferon induced transmembrane protein 3)
- SERF2 (small EDRK-rich factor 2)
- RPL28 (ribosomal protein L28)
- S100A10 (S100 calcium binding protein A10)
- NCOA7 (nuclear receptor coactivator 7)
- RPS2 (ribosomal protein S2)
- RPL23 (ribosomal protein L23)
- DEK (DEK proto-oncogene)
- RPL32 (ribosomal protein L32)
- TIMP1 (TIMP metallopeptidase inhibitor 1)
- AK1 (adenylate kinase 1)
- RPL26 (ribosomal protein L26)
- RSPO3 (R-spondin 3)
- WWOX (WW domain containing oxidoreductase)
- LDHA (lactate dehydrogenase A)
- ASAP1 (ArfGAP with SH3 domain, ankyrin repeat and PH domain 1)
- ENO1 (enolase 1)
- VPS13B (vacuolar protein sorting 13 homolog B)
- RPL8 (ribosomal protein L8)
- HSPD1 (heat shock protein family D (Hsp60) member 1)
- PARK7 (Parkinsonism associated deglycase)
- RPL36AL (ribosomal protein L36a like)
- COX4I1 (cytochrome c oxidase subunit 4I1)
- ROMO1 (reactive oxygen species modulator 1)
- RPS27A (ribosomal protein S27a)
- CSGALNACT1 (chondroitin sulfate N-acetylgalactosaminyltransferase 1)
- SPIDR (scaffold protein involved in DNA repair)
- MARCKS (myristoylated alanine rich protein kinase C substrate)
- ASTN2 (astrotactin 2)
- PSMA7 (proteasome 20S subunit alpha 7)
- SOX4 (SRY-box transcription factor 4)
- IGFBP4 (insulin like growth factor binding protein 4)
- EIF4G3 (eukaryotic translation initiation factor 4 gamma 3)
- PNRC1 (proline rich nuclear receptor coactivator 1)
- RPLP0 (ribosomal protein lateral stalk subunit P0)
- GCLM (glutamate-cysteine ligase modifier subunit)
